Organism: Homo sapiens
Source: Enrichr library LINCS L1000 Chem Pert
Set type: genes differentially expressed after treatment with a drug or compound
Resource: https://clue.io/

Up-regulated or higher (109):
TLCD3A, SHB, BUB1, CCL25, GRM5, GPR22, MIR9-1HG, DYSF, CLEC4A, CDH10, RAD50, P4HA2, APEH, SPAG7, GULP1, ADH5, CBLL1, CYLD, DYNC2LI1, DHRS7, AMDHD2, HEMK1, REX1BD, JUN, NR3C1,
CDH15, GREM2, IFNGR1, ITPR1, MAGEB2, DNAJC9, HEY1, FAM13B, HNF4G, ACTG1, CDH3, DPM2, ODAD2, HACD3, ESR1, ADCY2, SORBS3, CACNG4, GLP2R, PAX4, ALPG, HSD17B11, ODR4, COL8A2, DCAF10,
CA14, DRD2, CDHR1, DHRS12, KAT6A, PRCP, TAF1A, TRIM13, CACNG5, OXA1L, FLJ42627, AP3S2, MACIR, PROS1, ANP32A, COPZ2, EIF2S2, FRS2, UBQLN2, FBXL12, EIF1AX, GABRB3, EIF1B, ERG, EHD2,
ASRGL1, ITGA4, HLA-DQB1, CPD, CAB39, CHD7, BTBD2, PLCE1, GTF2E2, PNP, TCERG1, ATF4, H2BC4, ELP4, CCND2, VAPB, UBE2C, ERLIN1, DPT, TAF4, PTK2B, SLC27A3, CFH, CGA, CREB1,
C11orf71, CRBN, HOMER2, CCDC59, C2CD5, ARID5B, AP2S1, SMNDC1, EI24

Down-regulated or lower (82):
TSPAN3 PGGT1B PLSCR2 ANK1 TCF21 NEU2 BEX4 ALDH9A1 NPEPL1 CLEC1B APOOL BCL6 ACRV1 PKLR SLC38A7 PLP1 PPP1R14B SLC30A10 NRAS NOTCH1 CDK10 TRAM2 RRN3 EED ALDOA
ASGR1 ITSN1 SNAPC3 PHGDH SLC3A2 SIKE1 RREB1 VIPAS39 LOC100508797 PLXNA1 KCND3 KCNK15 PODXL CREBL2 LPAL2 SOD2 NR4A2 RFPL2 IFT74 DNASE2 SQLE PAXBP1 RPL18 SLC29A1 ITCH
RFX1 DNAJC1 POLR3F SRGN SERPINA6 DNPH1 ECEL1 DUSP7 KLHL21 KLHL22 SERPINB13 CEP135 RPA1 BCL2 PTMA DCAF7 KRT19P2 PRX KNOP1 IFI44L SPINK2 CCND3 SRC ATP8B2 DPY19L2P2
SSTR3 ARMH3 TUBB6 NRTN PLOD2 AFDN-DT MELK

Gene list: CPC006 MCF7 6H-BRD-K86574132-48.0
